LJP006 MCF10A 3H-AZD-8055-0.37
Homo sapiens, Enrichr library LINCS L1000 Chem Pert

Set type: genes differentially expressed after treatment with a drug or compound
Resource: https://clue.io/

Up-regulated or higher (45):
- ALCAM (activated leukocyte cell adhesion molecule)
- ADD3 (adducin 3)
- ALDH1A1 (aldehyde dehydrogenase 1 family member A1)
- KCNK1 (potassium two pore domain channel subfamily K member 1)
- E2F2 (E2F transcription factor 2)
- TFPI2 (tissue factor pathway inhibitor 2)
- GDF15 (growth differentiation factor 15)
- CGA (glycoprotein hormones, alpha polypeptide)
- APOD (apolipoprotein D)
- GNG11 (G protein subunit gamma 11)
- TGFBR2 (transforming growth factor beta receptor 2)
- IFIT1 (interferon induced protein with tetratricopeptide repeats 1)
- CDKN1C (cyclin dependent kinase inhibitor 1C)
- REXO2 (RNA exonuclease 2)
- TRIM22 (tripartite motif containing 22)
- REEP5 (receptor accessory protein 5)
- HMOX1 (heme oxygenase 1)
- CFD (complement factor D)
- EFNA1 (ephrin A1)
- FBN2 (fibrillin 2)
- HBP1 (HMG-box transcription factor 1)
- CDKN1B (cyclin dependent kinase inhibitor 1B)
- IFITM1 (interferon induced transmembrane protein 1)
- PDCD4 (programmed cell death 4)
- TFPI (tissue factor pathway inhibitor)
- SERPINA3 (serpin family A member 3)
- ADH1C (alcohol dehydrogenase 1C (class I), gamma polypeptide)
- MAOA (monoamine oxidase A)
- TSC22D3 (TSC22 domain family member 3)
- PTCH1 (patched 1)
- F3 (coagulation factor III, tissue factor)
- GATA2 (GATA binding protein 2)
- STOM (stomatin)
- PTHLH (parathyroid hormone like hormone)
- TMT1A (thiol methyltransferase 1A)
- AQP1 (aquaporin 1 (Colton blood group))
- YPEL5 (yippee like 5)
- TBL1XR1 (TBL1X/Y related 1)
- ANXA1 (annexin A1)
- CPA3 (carboxypeptidase A3)
- GSTM3 (glutathione S-transferase mu 3)
- CD24 (CD24 molecule)
- ISG15 (ISG15 ubiquitin like modifier)
- VCAN (versican)
- TLE1 (TLE family member 1, transcriptional corepressor)

Down-regulated or lower (13):
- CSTA (cystatin A)
- YME1L1 (YME1 like 1 ATPase)
- ACP5 (acid phosphatase 5, tartrate resistant)
- CEACAM6 (CEA cell adhesion molecule 6)
- ODC1 (ornithine decarboxylase 1)
- TMEM158 (transmembrane protein 158)
- GPNMB (glycoprotein nmb)
- HLA-DQA1 (major histocompatibility complex, class II, DQ alpha 1)
- PCP4 (Purkinje cell protein 4)
- DNAJB1 (DnaJ heat shock protein family (Hsp40) member B1)
- HPGD (15-hydroxyprostaglandin dehydrogenase)
- CDC25A (cell division cycle 25A)
- CD200 (CD200 molecule)
